Cell-essential genes in SK-OV-3
Homo sapiens, BioGRID ORCS

To identify gene hits at an FDR < 0.05, ORCS estimated FDRs for the CERES Avana dataset using customized gold-standard positive and negative sets of genes. The custom positive set included genes essential in at least 90% of cell lines in both the CERES Avana dataset (PMID:29083409) and the 10 lines included in Bertomeu et al. (PMID:29038160). The custom negative set included genes essential in zero cell lines from one of the two datasets and in <=10% of the other dataset.

Cells: SK-OV-3 (Ovary Adenocarcinoma Cell Line)
Setup: Timecourse, 21 Days
Phenotype: cell proliferation
Library: Avana (CRISPRn, knockout, Cas9)
Format: Pool, negative selection
Genes scored: 17670
Analysis: CERES
Hit criterion: Score.2 (FDR) < 0.05
Study: Meyers RM (2017), PMID 29083409

Hits (1828):
RAN, PSMB3, SMU1, POLR2J, RPL12, PSMD7, KIF11, SNRPD1, EEF2, PAFAH1B1, CCT3, PCNA, RUVBL1, SNRPB, PSMA6, PSMA1, KPNB1, WEE1, RPL37, POLR2L, SNRNP200, PSMD14, SARS1, ESPL1, EIF2S1,
SRSF2, ETF1, PSMA3, RNPC3, FAU, POLR3A, MASTL, POLR1C, SNRPF, CDC123, RPS20, LSM2, GINS2, VPS25, SF3A1, HNRNPK, ANKLE2, DBR1, CDK1, DPAGT1, CDC45, DONSON, MED30, PSMB6, SRSF3,
DYNLRB1, RPA1, PRPF8, SNRPA1, RNGTT, PDRG1, AARS1, SF1, RPS6, KIF18A, NEDD1, FARSB, RPS13, RPS29, PRPF19, SPC24, COPB1, TUBB, PFDN2, PSMA2, NCAPG, POLD3, PRELID1, YARS1, SBDS,
TBC1D3C, LUC7L3, WDR43, POLR2A, RRM2, XAB2, RPL23, INTS11, CHAF1B, SS18L2, MCM7, TRMT112, BUD31, TIMELESS, POLE, CDCA8, SNRPD2, DNAJC17, CRCP, EIF3B, TXNL4A, PLK1, POLR2E, TSR1, EIF4A3,
SNRPE, CDK7, RPAIN, MED8, RBM22, POLR2I, SF3B4, USP5, MMS22L, TARS1, RPL4, RPS11, RABGGTB, CDC16, PSMB4, CIAO3, PHF5A, PSMA7, NIP7, CDC7, RPL14, PSMA5, POLR3B, CDC27, DDX56,
RPL11, NUDT21, POLE2, SF3B3, CHEK1, RPS16, DHDDS, DNAJC9, FBL, GEMIN5, INTS3, ANAPC11, EIF1AD, MED11, GINS1, DDX47, TOP2A, COPG1, RPS15A, ATP1A1, UBL5, SDE2, ANAPC4, RFC2, CCT4,
LRR1, EIF3A, NCBP2, CDC5L, ALDOA, KARS1, RPA3, SMC2, QARS1, VCP, DUT, RPS9, RPL9, CLNS1A, CENPW, UTP4, EIF5, CDC23, SF3B5, RRM1, TAF6, HAUS5, RPS17, RPLP0, COPB2,
RUVBL2, BUB3, ORC6, RPL18, XPO1, GSPT1, COPA, EIF3G, LSM7, TBCB, DTL, GPN1, DHX37, LSM8, PRC1, POLR3H, IK, NUP205, SUPT6H, PUF60, U2AF2, RPL27, NAA50, TBC1D3H, PRPF31,
TNPO3, WBP11, NFS1, TRNT1, UTP15, GPN2, LTO1, BRF2, PDCD2, PSMC5, MTBP, DYNC1H1, EIF4A1, SF3A3, UBTF, MCM5, CDC20, ZPR1, PRIM1, TRAPPC8, RPS28, GTF2B, OSGEP, RFC3, CHMP6,
INTS9, TRAPPC3, SF3B1, RPL8, SAP30BP, POLR2C, NSF, RBM8A, TUBGCP2, CNIH4, RPL19, PSMA4, MYC, DHX8, MAK16, SRSF7, SRP54, HSPA9, MTREX, CDCA5, ELP5, RPS24, DYNC1I2, SGO1, ANAPC2,
TTC27, AURKB, HYOU1, NARS1, CDAN1, PRPF38A, ZMAT2, HEATR1, ECD, PRPF6, YKT6, USP36, MCM2, XRCC6, RPS14, RPS3, RPL31, ALG11, RABGGTA, BIRC5, SLC39A7, SNAPC3, NUS1, SEC61A1, RPL10A,
ARMC7, DDB1, RRP12, BUD23, RCC1, HAUS1, EEF1A1, RSL24D1, NAPA, DAD1, POLR2D, SNAPC5, DDX41, SNU13, RPLP2, YJU2, RPL35, SNRPG, ZNHIT2, MTOR, RPS27A, RPS8, WDR82, RPL7A, CWC22,
ARL2, RPL24, RAE1, POP5, PMPCB, RACK1, SUPT5H, ERH, NUP85, TCP1, MED1, GUK1, RPAP1, RPN1, POLR3K, TAF1C, SF3A2, HSPA5, RPL3, CENPK, NOC3L, ECT2, PELP1, RPL17, CARS1,
CLP1, SNW1, GGPS1, POLR2K, PPP2R1A, RACGAP1, RPL32, CHMP2A, WDR75, CPSF4, SMG6, EIF3I, CPSF1, RBM39, DDX49, NCAPD2, GPN3, SAE1, KIF23, NOP58, CKAP5, NDC80, CRNKL1, RAD21, RPL5,
PDCD11, ATP6V1B2, EFTUD2, ELOB, POLR3F, POLR2B, LYRM4, BYSL, SBNO1, SNRNP25, MDN1, SRP14, RPS19, NOL10, BUB1B, RPA2, NUP133, CDT1, TRAF2, RBM25, GBF1, SFPQ, GARS1, NOP2, PSMB2,
ATP2A2, IARS1, CCT2, SRSF11, PPWD1, SMC4, TRAPPC1, MED6, SEC13, WARS1, U2AF1, SNRNP27, ATP6V1A, HINFP, DHX33, INTS1, HSPE1, ALG2, UTP20, PSMD6, CHD4, WDR55, YRDC, PFDN6, ELL,
TIMM10, NCBP1, ISCU, SLU7, POLR1A, COPS6, NUP93, RPL7, URI1, TRAPPC4, POLR2H, RPL15, DCTN5, GTF3A, EIF2B2, RPL37A, POLR1F, NOP56, EXOSC8, CENPN, USPL1, PPP1R8, ARCN1, SEH1L, EIF3CL,
PCF11, RPS18, SPC25, SPOUT1, TPX2, CAPZB, CSE1L, SPDL1, NCAPG2, ZC3H8, MED17, TUBG1, NUP43, IMP4, PSMC3, METTL16, PSMG4, AURKA, FEN1, CIAO1, ST20-MTHFS, ANAPC1, MED22, VPS28, BORA,
CNOT3, MCM6, INTS4, MARS1, SSU72, TUT1, SNRNP35, IMP3, RPL18A, CHMP4B, PCBP2, POLD1, SNAPC2, RPL27A, ELP3, EPRS1, CCT6A, FOXD4, CFAP298, MMS19, ATP6V0C, HARS1, ATP6V1F, MCM4, SOD1,
TAF5, BANF1, RPP21, SNAPC1, TOP3A, PRPF38B, SEC61G, SEM1, SRBD1, COPZ1, DHX15, RFT1, RPS12, NOB1, PSMD1, VARS1, THOC1, NFYC, RPS3A, PSMC2, NRDE2, MCM3, WDHD1, RPAP2, NVL,
GTF2E1, PSMD2, EIF3D, HAUS6, TRRAP, BCL2L1, TONSL, PHB1, WDR74, TAF7, GINS4, XRN2, NMD3, SSRP1, SMG1, RBM48, RPS23, RRN3, TBCC, PWP2, CTCF, MSTO1, NCAPD3, GAPDH, RMP64,
CUL1, LSM3, THOC7, PAK1IP1, PMF1, ELAC2, NUP88, GTF2A2, HNRNPC, URB1, NUTF2, SACM1L, RBMXL1, SF3B2, DDX55, RPL26, ABCE1, DDX10, MED18, CACTIN, PPIL4, EXOSC6, CPSF2, PSMD11, SNRNP70,
VIRMA, SMC3, EIF2B3, H2BC11, NACA, PAM16, NIFK, ATR, ALG14, UBE2M, SYS1, UBR4, SART3, PFDN1, PAXBP1, RPP40, SNIP1, SETD1A, PABPN1, KTI12, EIF3E, ALG1, VPS41, AHCTF1, HNRNPU,
DCTN6, CENATAC, DDX11, CRKL, TRAPPC11, SLC7A6OS, DPH3, CSNK2B, PSMB7, ACTL6A, MFAP1, EAF1, ZNF830, ELP6, CHAF1A, PSMD3, INTS5, NEDD8, RNMT, TANGO6, GRB2, DDX54, INTS7, MED4, ESS2,
AIRIM, RPL23A, CIAO2B, PSMG3, NUF2, PSMC6, ATP6V1G1, WDR3, WDR5, SMN2, CDC6, KRABD5, SNRPC, DDX23, CDK9, EBNA1BP2, RRS1, PRMT1, ERBB2, THOC5, BDP1, HMGCS1, VHL, GINS3, THOC3,
CDIPT, CLTC, CIAPIN1, PMPCA, DDX42, POLA2, RPN2, NOL9, DARS1, ISY1, NOP16, TBCD, TBCA, GTPBP4, ANKRD20A2P, GNL2, BMS1, PYROXD1, PAF1, PRPF4, WDR70, PSMC1, SUPT16H, FCF1, SART1,
SNRPD3, SCFD1, ANAPC15, TUBGCP5, RPL13, DNM2, RPS2, ATP6V0B, AQR, MVK, TTC1, AFG2B, POLR2G, NRF1, ZNF207, SF3B6, RPSA, PLRG1, SYMPK, PREB, RBM28, RCL1, TRIAP1, POLD2, DDX18,
INCENP, RPTOR, KANSL3, NDE1, WDR18, RBM14, CPSF3, CCNH, COPS5, NLE1, RIOK1, BANP, CCT5, PCID2, POLR2F, DDX24, RPL38, POLR1B, PSMD4, MCM3AP, KIN, POLR3E, RPS25, SNAPC4, EXOSC4,
SRSF10, MIS18BP1, SMG5, MIS18A, SRRM1, NUP155, ANLN, EIF6, TRA2B, LSM5, ELP1, MYBBP1A, NOC4L, CTU2, UFD1, TOMM22, TICRR, PSMC4, RAC1, EIF3M, KRI1, MRTO4, BRIX1, PRKRA, SRSF1,
UBA2, TUBGCP3, LSG1, GRPEL1, EFL1, RIOK2, MEPCE, RPP30, UPF2, UTP3, STX5, LSM6, MED9, EXOSC2, HDAC3, CHERP, SNF8, DHPS, RTF2, CTDP1, NAT10, IPO13, CSTF1, PHB2, ANAPC5,
ZNG1B, ARGLU1, TUBGCP4, ZMAT5, SKA3, PTK2, WDR24, NOP10, ZNF559, PPP1R15B, MOG, TMEM258, RPS15, INTS6, RPLP1, ZNF574, CDC37, HNRNPH1, NUP153, CDC42, NSA2, COPS3, LAMTOR4, ESF1, PPIE,
MED7, FERMT2, ILF3, LARS1, RANGAP1, HMGCR, PDAP1, TOPBP1, NOL6, RPS5, IPO11, NELFB, KAT8, TINF2, ARIH1, GTF2E2, EXOSC7, PHAX, MNAT1, DDX27, YAE1, NUP160, EXOSC10, H3C15, NOP14,
PSMD12, FGF10, CCDC174, FBXO5, URM1, ACTR2, CCND1, U2SURP, PPP1R10, CSTF3, IPO7, EIF2B1, RSL1D1, BCLAF1, UFM1, RBBP6, RBAK-RBAKDN, DDX20, PIK3CA, TRAPPC5, KCMF1, WDR77, EXOC4, RPL36, TERF2,
PLA2G10, RPS7, NDOR1, NOM1, PPP1R11, PRPF3, RPL6, THG1L, RBM17, NXF1, KRR1, NUP62, CFLAR, FARSA, POLR3C, TRAIP, TSG101, ORC1, BRF1, PSMB5, DMAP1, GNL3, TAF8, TIPIN, ABCF1,
PRPF40A, DDX59, RAD9A, TSEN2, DDX51, HAMP, MPHOSPH10, COPE, ATRIP, TGS1, RBM19, SYF2, EEF2KMT, SRP72, CEBPZ, EXOC3, CHCHD4, MAGOH, PABPC1, RPP14, TTI1, ICE1, TPR, CCNA2, RTCB,
POLR1E, TTI2, LSM4, PLK4, UBC, JAZF1, PAX8, AK6, BET1, PPP1R2, RGPD6, SAP18, TXN, HAUS3, ZBTB11, AAMP, SRRT, ERCC2, BCAR1, CCDC86, COG3, PPP1R12A, DDOST, SASS6, NCAPH,
PPA1, NPLOC4, GTF2F2, GTF2A1, SRP9, CMTR1, SENP6, UBE2I, TUBA1C, NPAT, NHP2, GTF2H1, NCAPH2, CDC73, EXOSC5, TTC4, PSMD13, MED26, SON, GTF2H4, SLC35B1, UTP18, HSPE1-MOB4, RPL34, RBBP5,
CCT8, TOP1, GPX4, RPL28, PES1, FMC1-LUC7L2, GEMIN4, HAUS4, MIS12, PI4KA, NUDC, LRRC37A3, UBAP1, AQP7, FZR1, NOTCH2NLA, TSPYL5, GEMIN6, UPF1, SFSWAP, BOP1, HSPD1, RPS27, SHQ1, ZC3H18,
SRP19, TMA16, WDR12, RMI1, VPS13D, RBBP8, ZCCHC9, EIF2B5, TLN1, HNRNPL, RBM33, FAM25G, RNF8, NAA15, LONP1, MAT2A, RTF1, ROMO1, RPL17-C18orf32, CEP131, MAU2, PELO, FAM86B1, PPAN, ILF2,
SRP68, SMNDC1, GOLGA6A, GOSR2, GPS1, MCMBP, H2BC13, UTP11, COPS8, SEC16A, MAD2L2, DNAAF10, NUDCD3, ZBTB35, TMED7, GTF3C2, CTR9, EIF2B4, PSMB1, CTNNBL1, RANBP2, STRIP1, SPATA31A6, MLST8, CENPE,
SPCS3, TBL3, SIN3A, SKP1, PRMT5, EIF4E, YPEL5, NUBP1, TTK, EIF4G1, GMPPB, EEF1G, TBCE, CHMP5, C19orf53, UBE2N, RAD17, DTYMK, MED21, MED20, FIP1L1, DHX9, TIMM44, SRPRB, CCDC12,
IARS2, RFC5, NRBP1, H3C13, RNF14, EIF1, TPP2, MIOS, PPP1R7, CHORDC1, ZNF382, RPS21, ACTR10, TELO2, NCKAP1, DNAJC8, TARDBP, BRD4, POTEG, MED28, SNAP23, XRCC5, EPN3, STX18, EIF3H,
DHX16, ZNHIT3, TP53RK, SOD2, ELP2, DCTN2, RRP15, MOCS3, RPF1, PPM1E, 729574, ANAPC13, UTP23, VMP1, AKIRIN2, TMED2, PRELID3B, RARS1, HAUS8, GRWD1, ARF4, TSEN54, UQCRH, DSN1, CDK11A,
NOL11, RINT1, ZNG1C, TUBB8, EMC3, TICAM2, NUP107, BCAS2, CEP192, WNK1, BIRC2, TMED8, NUCB1, EXOSC3, DHX36, INTS2, BUB1, RRP7A, PWP1, VPS33A, ORC5, DNTTIP2, DCTN3, RHEB, NUP214,
ISG20L2, DCTN4, POLR3D, UBA52, CHMP7, CCAR1, MED29, KIF18B, STARD3, ATP6V1E1, NDUFAB1, NUCLEOLIN, STIL, H2BC6, GALP, NELFA, ZFP90, PGAM1, RPF2, RPL29, BARD1, POLR1H, TRMT5, PKMYT1, NKAPD1,
ST20, NSMCE3, TIMM9, PCBP1, PSMG1, PSMD8, CTU1, OR1J1, BRD2, RBBP4, MZT1, PTPN23, YARS2, MED10, COPS4, RBM42, AFG2A, MRPS23, UROD, LTV1, SNUPN, H2BC4, XPO5, EP400, TIMM13,
CDC40, URB2, CPSF6, ATP5MF, SNRNP40, BUD13, POP7, NUP35, NUP98, MRPL27, TAF12, TAF1B, HIRA, ACTR8, CLSPN, CFD, SPCS2, EGLN1, METTL14, TRPV3, EEFSEC, IFITM3, RPAP3, NOP53, CDC26,
EEF1B2, TFIP11, ZNF442, OR5K2, SUPV3L1, SUMO2, PFDN5, SURF6, NUBP2, PGD, GTF2H2C, TPT1, UBA5, NOLC1, NFYB, PPARGC1B, NOL12, KRTAP5-7, CHTF8, ICE2, THAP1, YEATS4, TUBA1B, TSEN34, UBE2S,
LENG8, EIF3F, PPY, DDX6, PIK3C3, NOL7, TSFM, EPOP, AFG3L2, EIF5A, ERCC3, CENPT, TIMM22, SP2, TAF2, PFN1, CNOT1, CLASRP, PSTK, CFDP1, PPP2CA, PDPK1, SMARCC2, OR1D2, RPL36AL,
INTS14, TXNL4B, RNF4, KLC2, NCOA4, ZBTB17, NAA20, TOR2A, PGS1, PUM1, WTAP, VMA22, DDX19A, CUL2, AP2M1, SDC1, DIDO1, RNPS1, CNN2, WDR25, YBX1, HNRNPM, BAP1, GLE1, SLC25A10,
LCE1C, GPAT2, BCCIP, LIMS1, VPS18, EXOC2, DNAJC11, INTS8, KRTAP4-2, NSL1, MRPL21, USP37, TADA3, POP1, EXOSC9, SPDYE2, TOMM40, NBPF3, CCNK, PFDN4, SRPRA, COPS2, SRCAP, GJA3, AGAP6,
NDC1, LRRC37B, CWC27, CINP, INS, RPL30, SEPHS2, OR7D4, RUMY2, NOL8, HECTD1, UBE2C, PRDM10, FDXR, SNRPB2, TIMM23, RPS10, SRF, POGZ, TEX10, PSME1, SMARCB1, CTDNEP1, CMPK1, TADA2A,
UTP25, VPS51, ZFP69B, WDR73, PPP6C, CHMP1A, SNRNP48, NDUFS5, TUBGCP6, SPRTN, MKNK1, NAA25, PPIH, RRP9, XRCC3, PPP1CA, VMA12, MAD2L1, ALG1L1P, GNB1L, RNF20, DOHH, KMT2D, HMGN2, KRT17,
ATP6V1H, GLRX3, CENPH, PPIL1, PABIR1, DLG1, CWF19L2, ACTR6, RAD51, ARPC3, KIF20A, PKM, OR2A1, GSDMA, CBX1, RPL7L1, PPP1R1B, EIF5B, RICTOR, GGTLC2, ZNHIT6, CHCHD1, GGNBP2, CNOT9, METAP2,
TMEM240, STRAP, WDR7, TSLIG3B, ATXN7L3, LIN9, STARD7, ENO1, TCOF1, GMPS, NPB, RSRC2, MED19, TPRKB, SRFBP1, MANF, TOMM20, DDX46, EIF4G2, RFC4, SAMM50, STAT5A, PSD4, ABCG1, HNF1B,
STRN, ARRB1, LINC03124, ARPC4, ACTR1B, UNC50, GFER, WSCD2, EMC7, DNAJA3, NPEPPS, RTTN, MRGBP, MST1, SDHD, LAMTOR2, CCDC144A, UPF3A, FTSJ3, ARGFX, MINDY2, TESK1, ETFB, TOE1, AAAS,
GEMIN7, EXOC7, SLC39A5, FXN, DDX19B, MRPS21, PNN, ATP6V1C1, GTF3C6, HGS, DENR, SKIC8, CCDC59, KANSL2, EIF2S2, ATF4, NUDT4, SMARCE1, ARL4D, ZNF407, GMNN, METTL3, C9orf78, BRAT1, UBE2H,
EXOSC1, NBEAL1, BNIP1, MRPL33, ZNF254, XYLT2, TAX1BP1, YJU2B, ZMYND8, PC, GTF3C1, CDK6, ESCO2, MRPS5, TAF1A, HYPK, SEPSECS, SPAG5, PYM1, DIMT1, BRCA1, KRT10, COX7C, DDX21, EXOC5,
NUP54, INTS15, TMEM127, ACTR1A, TACC3, NOP9, FLII, TAF1D, IFITM2, IPO9, ALYREF, GPR61, THOC6, SEPTIN9, RTRAF, NDUFA11, ACTR3, ELMO2, DNM1L, MRPL12, RAB10, DR1, RPL41, FNTB, NOC2L,
NAGLU, NOPCHAP1, EMC1, RAD51D, MRPL4, WDR46, NBPF11, ZNF335, CENPA, UBE2D3, RSPH10B2, SMG8, CSNK1A1, MYADM, FOXD4L6, AHCYL1, SGF29, ZNF492, TCERG1, TBC1D3B, WDR26, BRK1, ABHD11, CFAP20, SRSF6,
FAM32A, PRPF18, LAMTOR3, WWTR1, ATP5F1B, KCNC3, USP39, NMT1, RBM18, TAMM41, CBLL1, MARS2, SMC6, SUPT4H1, DROSHA, SREK1, MRPL49, SETD5, RNF40, COASY, NOS1AP, TERF1, CD2BP2, ATP5F1D, PARN,
GSDMB, SP1, DYNC1LI2, RAB7A, RBX1, SPDYE1, EXOC1, WDR33, MRPS16, GOLGA8K, HNRNPCL1, ANAPC10, WDR83OS, ZNF658, ARF1, HAO2, PPP1CB, PNO1, NBAS, OR1E2, CCDC78, SOCS3, IPO5, YEATS2, SYT1,
TAF10, ORC4, KDM2A, PNISR, ZNF317, PLEKHN1, LAMTOR1, ASB4, OR2T3, PRPF39, UBA3, CCNB1, ABT1, MYH9, RAD52, GSTT2B, ARHGEF7, CCT7, RAD51C, ZNF816-ZNF321P, PRRC2A, GAR1, METAP1, DIS3, CRAMP1,
SUGT1, TUBA1A, RNASEK, BTF3L4, KLHL11, CWC25, VEZT, ANKRD36, ZPBP2, OR3A3, INTS13, IGSF5, CDK2, OR7A10, TFDP1, AHCY, SLC7A5, COG1, OSTC, POU5F1B, ANKRD18A, EXOC8, LSM11, TMX2, ZFC3H1,
VPS35, NFKBIE, PDCL, COG7, SMARCA5, VPS29, ZSCAN20, TTF2, HLA-C, IFT70A, TMSB10, STK11, RRAGA, RNF168, FAM120A2P, ZNF511, HCRTR1, ZNF763, PDK2, STON1-GTF2A1L, MRPL10, PDE4DIP, SPEF1, NPIPA1, ZNF57,
DDX5, CEP43, XPOT, RDM1, DDX1, TVP23C, RCC1L, MXRA7, FRG1, RABIF, CENPC, EIF4B, RPS19BP1, UTP6, HMGA1, NSMCE2, PI4KB, PSMG2, H2AC20, C1orf216, ORC3, SSB, CSH2, OGFR, KAT5,
BAZ1B, GTF3C4, MED27, DBF4, EWSR1, SLC3A2, OSBP, TEN1, ALX3, ELP4, FAM133B, LINC02875, USP19, CLDN19, APC, PNMT, CRIPTO, ZNG1E, OIP5, GALK1, H2AC4, CAPS, SAP130, USF2, DYNLL1,
EDC4, SUGP1, PDCD5, ZNF687, RNF31, GTF2H2, BRCA2, HSD11B1L, TRNAU1AP, TMEM184A, PTPN11, PPIL2, RSAD1, CRLS1, RBIS, NCDN, NEUROD2, COG2, FRG2, PPIA, MED31, SUDS3, FSAF1, GAK, CCDC43,
NAE1, IQCC, NAF1, NDUFB6, NIPBL, ASH1L, TBC1D29P, PRKAR1A, ZCRB1, HJURP, OR2M3, RAD54L, EGLN2, RRP1, SKA1, ZNF468, CEP85, H2AC13, KATNB1, UBE2O, ATMIN, NASP, MYO1H, OTOP1, ARID2,
SIGLEC14, ZNF593, KANSL1, BPTF, SPMIP6, TAF6L, CPAMD8, RHOA, SUCO, VRK1, LSM10, REV3L, TFAM, THAP11, H2BC14, PIGV, RGP1, OLFML3, WDR59, IDI2, ARMH1, CORO7-PAM16, PPRC1, ILK, USH1G,
RMND5A, H2AC12, COG6, DPM2, USP7, MRPL45, CYC1, SMC5, COA7, SETD2, DLG5, MAPKAP1, FOSL1, SINHCAF, C10orf95, CNTNAP1, RFC1, RASA4, TPI1, HNRNPA0, LETM1, NUMA1, GOLGA6L1, ATP6V1D, TEKT2,
PEF1, UQCC1, NPM1, PTAR1, CLCC1, GYS1, GTF2F1, AATF, GPR17, CTAGE9, ZNF629, ZNF133, FAHD2A, GET3, SDAD1, HSD17B12, PNKP, WDR1, GAS2L2, UBALD1, CYFIP1, E4F1, GABPA, AP2S1, C19orf25,
MRPL53, CTPS1, P3H4, HSCB, CCNL1, MYBPHL, ASF1A, MRPL41, MAFG, YWHAZ, GLMN, TIGD1, PGBDF, UBE2Z, TMED10, H2AZ1, ITGB7, PRAMEF6, MIEN1, TRIP12, OR2S2, PPAN-P2RY11, PPP1CC, MTRNR2L1, NHLRC2,
HS6ST1, MRPS7, CBLN1
